Organism: Homo sapiens
Source: Harmonizome dataset CMAP Signatures of Differentially Expressed Genes for Small Molecules
Set type: small molecule perturbation
Association: gene-small molecule associations by differential expression of gene following small molecule perturbation
Measurement: gene expression by microarray

Increased expression (100):
- CDC42BPA (CDC42 binding protein kinase alpha)
- EMP3 (epithelial membrane protein 3 (MAM blood group))
- DMC1 (DNA meiotic recombinase 1)
- MYCL (MYCL proto-oncogene, bHLH transcription factor)
- VAX2 (ventral anterior homeobox 2)
- FSCN1 (fascin actin-bundling protein 1)
- SNCA (synuclein alpha)
- CPNE7 (copine 7)
- NIPAL2 (NIPA like domain containing 2)
- NLRX1 (NLR family member X1)
- FLJ42627 (uncharacterized LOC645644)
- DTNA (dystrobrevin alpha)
- SLC7A8 (solute carrier family 7 member 8)
- MYL12A (myosin light chain 12A)
- RPL35A (ribosomal protein L35a)
- HLA-F (major histocompatibility complex, class I, F)
- MAPK8 (mitogen-activated protein kinase 8)
- GRIK5 (glutamate ionotropic receptor kainate type subunit 5)
- RPL7 (ribosomal protein L7)
- ATF3 (activating transcription factor 3)
- MAP3K1 (mitogen-activated protein kinase kinase kinase 1)
- CAMK2G (calcium/calmodulin dependent protein kinase II gamma)
- MARK4 (microtubule affinity regulating kinase 4)
- ITGB5 (integrin subunit beta 5)
- RABEP1 (rabaptin, RAB GTPase binding effector protein 1)
- VGF (VGF nerve growth factor inducible)
- ARID3B (AT-rich interaction domain 3B)
- HOXD11 (homeobox D11)
- FOSL1 (FOS like 1, AP-1 transcription factor subunit)
- HLA-B (major histocompatibility complex, class I, B)
- SYNC (syncoilin, intermediate filament protein)
- GPATCH3 (G-patch domain containing 3)
- AFAP1 (actin filament associated protein 1)
- MKLN1 (muskelin 1)
- NR2C1 (nuclear receptor subfamily 2 group C member 1)
- MARS1 (methionyl-tRNA synthetase 1)
- HOXC10 (homeobox C10)
- ATAD5 (ATPase family AAA domain containing 5)
- MAZ (MYC associated zinc finger protein)
- FAS (Fas cell surface death receptor)
- CTBS (chitobiase)
- E2F4 (E2F transcription factor 4)
- LMO2 (LIM domain only 2)
- FAM174B (family with sequence similarity 174 member B)
- PDK2 (pyruvate dehydrogenase kinase 2)
- NDRG2 (NDRG family member 2)
- CDK5R1 (cyclin dependent kinase 5 regulatory subunit 1)
- CRELD1 (CRELD disulfide isomerase 1)
- AFF4 (ALF transcription elongation factor 4)
- HEY2 (hes related family bHLH transcription factor with YRPW motif 2)
- LRP6 (LDL receptor related protein 6)
- BTRC (beta-transducin repeat containing E3 ubiquitin protein ligase)
- TCP11L1 (t-complex 11 like 1)
- BAHCC1 (BAH domain and coiled-coil containing 1)
- HLCS (holocarboxylase synthetase)
- CNPPD1 (cyclin Pas1/PHO80 domain containing 1)
- JPT2 (Jupiter microtubule associated homolog 2)
- TMOD1 (tropomodulin 1)
- UTY (ubiquitously transcribed tetratricopeptide repeat containing, Y-linked)
- MACF1 (microtubule actin crosslinking factor 1)
- ZER1 (zyg-11 related cell cycle regulator)
- ADPRM (ADP-ribose/CDP-alcohol diphosphatase, manganese dependent)
- SECTM1 (secreted and transmembrane 1)
- ENPP4 (ectonucleotide pyrophosphatase/phosphodiesterase 4)
- KAZALD1 (Kazal type serine peptidase inhibitor domain 1)
- LZTR1 (leucine zipper like post translational regulator 1)
- H1-3 (H1.3 linker histone, cluster member)
- RNF39 (ring finger protein 39)
- KAT6B (lysine acetyltransferase 6B)
- TADA2A (transcriptional adaptor 2A)
- FBXO11 (F-box protein 11)
- CYLD (CYLD lysine 63 deubiquitinase)
- PDPK1 (3-phosphoinositide dependent protein kinase 1)
- SLC25A21 (solute carrier family 25 member 21)
- SRPRA (SRP receptor subunit alpha)
- ETS2 (ETS proto-oncogene 2, transcription factor)
- FILIP1L (filamin A interacting protein 1 like)
- MID1 (midline 1)
- CENPO (centromere protein O)
- PREX2 (phosphatidylinositol-3,4,5-trisphosphate dependent Rac exchange factor 2)
- ALDH3B2 (aldehyde dehydrogenase 3 family member B2)
- MAP3K12 (mitogen-activated protein kinase kinase kinase 12)
- SLC8B1 (solute carrier family 8 member B1)
- RHPN1-AS1 (RHPN1 antisense RNA 1)
- TGOLN2 (trans-golgi network protein 2)
- HOMER3 (homer scaffold protein 3)
- IQCK (IQ motif containing K)
- PRKCI (protein kinase C iota)
- CPAP (centrosome assembly and centriole elongation protein)
- RCAN1 (regulator of calcineurin 1)
- PTPN14 (protein tyrosine phosphatase non-receptor type 14)
- RIMS2 (regulating synaptic membrane exocytosis 2)
- HIF1AN (hypoxia inducible factor 1 subunit alpha inhibitor)
- GNG4 (G protein subunit gamma 4)
- DDX17 (DEAD-box helicase 17)
- PPP2R3A (protein phosphatase 2 regulatory subunit B''alpha)
- TRPV1 (transient receptor potential cation channel subfamily V member 1)
- ETAA1 (ETAA1 activator of ATR kinase)
- ZNF783 (zinc finger protein 783)
- LZTS3 (leucine zipper tumor suppressor family member 3)

Decreased expression (100):
AAAS ABHD18 ACAD10 ADGRE5 ALOX12P2 ALPK1 ANKRD40 ARHGEF5 ARL15 ATP8B1 BAHD1 BAP1 BCL2L2 CABYR CALCOCO1 CAMTA2 CASP3 CCDC186 CCT6B CD302 CEP97 CHAC1 CLASRP CLCN2 CTC1
CTDP1 CYP20A1 DSE EAF2 EFHD2 ERN2 FKBP14 FOXRED2 GINS4 GNL3LP1 GUSBP3 H2AC14 IPO13 IRF6 ITGA2 ITPKB JADE3 KCNMB3 KCNN4 KCNS3 KMT5A LCP1 LOC202181 LSM14B MACO1
MED9 MRNIP MYL5 NBEAL2 NDUFAF7 NPFFR1 NUS1P3 PAFAH2 PARG PHACTR4 PLD2 POLR1B PRMT7 RAB33B RCOR3 RNF170 RNF31 SETD1A SETD6 SH2B3 SH2D4A SIRAL2 SKA1 SKIC2 SLC4A2
SMARCD3 TCTN1 TEDC2 THRAP3 TMA16 TMEM177 TMUB2 TRIM16 TRMT1L UBQLN4 UNKL VASH1 VEGFC WARS2 ZNF160 ZNF205 ZNF250 ZNF324 ZNF611 ZNF623 ZNF652 ZNF668 ZNF721 ZNF778 ZNF813

Set: acetylsalicylic acid-1629
